# nicotinic acid-6702

Organism: Homo sapiens
Source: Harmonizome dataset CMAP Signatures of Differentially Expressed Genes for Small Molecules
Set type: small molecule perturbation
Association: gene-small molecule associations by differential expression of gene following small molecule perturbation
Measurement: gene expression by microarray

Increased expression (95):
EML2, JUND, FGFR2, SOX5, CHRNA4, P2RX7, PATZ1, MORC1, VPS16, ACOX3, PRKACG, REC8, FAM30A, KCNJ1, ANP32A-IT1, PTGIS, TUBA3C, LIMK1, WDR55, PRKCA, HTR2C, HESX1, ZNRF4, BBC3, ARTN,
H3C3, OAS1, HIRA, PTGER1, XPNPEP1, SLCO1C1, SLC7A10, TRIM3, VPS53, LDLRAD4, CD6, NEUROD1, SNTB1, IDS, CTNS, NFKBIB, CDKL1, SPRR2B, GPR6, COL2A1, LMX1B, PPP3R1, EYA4, IL11, SYMPK,
PGLYRP4, PIP5K1A, PALM, HLA-DRB4, RBBP9, PIK3R1, MFAP3L, CD79B, TF, ALDH6A1, TNKS2, DNASE1L3, GREB1L, ABCD4, PCDHGB6, ST3GAL6, TCL6, ACVR1B, SLC9A5, GADD45G, ABCC9, PDIA2, NRP2, MYO1B, DAPK2,
XCL1, KRT14, INHA, NHERF2, FAM182A, RAB36, HLA-DOA, APOBR, CSF2RA, SLC6A9, CNGB3, F12, NKG7, MIR622, DIAPH2-AS1, FRMPD1, SFTPA2, TCIM, PARVB, NRF1

Decreased expression (98):
- ABCA3 (ATP binding cassette subfamily A member 3)
- ALDH2 (aldehyde dehydrogenase 2 family member)
- ANKRD2 (ankyrin repeat domain 2)
- ARL14 (ARF like GTPase 14)
- B4GALNT1 (beta-1,4-N-acetyl-galactosaminyltransferase 1)
- BACH2 (BACH transcriptional regulator 2)
- BEX1 (brain expressed X-linked 1)
- BGLAP (bone gamma-carboxyglutamate protein)
- BTF3P12 (basic transcription factor 3 pseudogene 12)
- C1orf105 (chromosome 1 open reading frame 105)
- C1orf54 (chromosome 1 open reading frame 54)
- CAND2 (cullin associated and neddylation dissociated 2 (putative))
- CASZ1 (castor zinc finger 1)
- CCDC88C (coiled-coil and HOOK domain protein 88C)
- CCP110 (centriolar coiled-coil protein 110)
- CEL (carboxyl ester lipase)
- CEP131 (centrosomal protein 131)
- CHCHD7 (coiled-coil-helix-coiled-coil-helix domain containing 7)
- CHRNB1 (cholinergic receptor nicotinic beta 1 subunit)
- CLDN8 (claudin 8)
- CLIC3 (CLIC family member 3)
- CNNM1 (cyclin and CBS domain divalent metal cation transport mediator 1)
- CNTNAP3B (contactin associated protein family member 3B)
- CRYBB2P1 (crystallin beta B2 pseudogene 1)
- CYP7B1 (cytochrome P450 family 7 subfamily B member 1)
- DENND4A (DENN domain containing 4A)
- EAF2 (ELL associated factor 2)
- ETNK2 (ethanolamine kinase 2)
- FAAP100 (FA core complex associated protein 100)
- FBXW12 (F-box and WD repeat domain containing 12)
- FKBP10 (FKBP prolyl isomerase 10)
- FLT4 (fms related receptor tyrosine kinase 4)
- GALT (galactose-1-phosphate uridylyltransferase)
- GID4 (GID complex subunit 4 homolog)
- GMEB1 (glucocorticoid modulatory element binding protein 1)
- GSTA3 (glutathione S-transferase alpha 3)
- H2AC18 (H2A clustered histone 18)
- HSD17B8 (hydroxysteroid 17-beta dehydrogenase 8)
- IER3IP1 (immediate early response 3 interacting protein 1)
- IGSF3 (immunoglobulin superfamily member 3)
- IL17RA (interleukin 17 receptor A)
- IL2 (interleukin 2)
- IL6 (interleukin 6)
- IPO8 (importin 8)
- KCNS3 (potassium voltage-gated channel modifier subfamily S member 3)
- KRT9 (keratin 9)
- LOC202181
- LY6G5C (lymphocyte antigen 6 family member G5C)
- MAGEA3 (MAGE family member A3)
- MAGEF1 (MAGE family member F1)
- MBTPS2 (membrane bound transcription factor peptidase, site 2)
- MGC12488
- MRM1 (mitochondrial rRNA methyltransferase 1)
- MRPL44 (mitochondrial ribosomal protein L44)
- MRPL52 (mitochondrial ribosomal protein L52)
- MRPS18C (mitochondrial ribosomal protein S18C)
- MUC3A (mucin 3A, cell surface associated)
- NAA80 (N-alpha-acetyltransferase 80, NatH catalytic subunit)
- NAALAD2 (N-acetylated alpha-linked acidic dipeptidase 2)
- PCDHGB5 (protocadherin gamma subfamily B, 5)
- PIK3R2 (phosphoinositide-3-kinase regulatory subunit 2)
- PLA2G7 (phospholipase A2 group VII)
- PLAG1 (PLAG1 zinc finger)
- PLD2 (phospholipase D2)
- PMCH (pro-melanin concentrating hormone)
- POLL (DNA polymerase lambda)
- PPP4R3B (protein phosphatase 4 regulatory subunit 3B)
- PRF1 (perforin 1)
- PRR7 (proline rich 7, synaptic)
- PTPRE (protein tyrosine phosphatase receptor type E)
- RAI2 (retinoic acid induced 2)
- RBL1 (RB transcriptional corepressor like 1)
- SCG5 (secretogranin V)
- SCN10A (sodium voltage-gated channel alpha subunit 10)
- SCN8A (sodium voltage-gated channel alpha subunit 8)
- SFT2D2 (SFT2 domain containing 2)
- SKI (SKI proto-oncogene)
- SLC3A1 (solute carrier family 3 member 1)
- SLC4A3 (solute carrier family 4 member 3)
- STAG3L4 (STAG3 cohesin complex component like 4 (pseudogene))
- STEEP1 (STING1 ER exit protein 1)
- SUPT3H (SPT3 homolog, SAGA and STAGA complex component)
- SYNGR3 (synaptogyrin 3)
- TAB1 (TGF-beta activated kinase 1 (MAP3K7) binding protein 1)
- TAOK1 (TAO kinase 1)
- TEDC2 (tubulin epsilon and delta complex 2)
- THBS3 (thrombospondin 3)
- THOC6 (THO complex subunit 6)
- TMEM268 (transmembrane protein 268)
- TMEM53 (transmembrane protein 53)
- TNFSF9 (TNF superfamily member 9)
- TRIM25 (tripartite motif containing 25)
- TTLL1 (TTL family tubulin polyglutamylase complex subunit L1)
- TUBG2 (tubulin gamma 2)
- WDR62 (WD repeat domain 62)
- ZNF205 (zinc finger protein 205)
- ZNF770 (zinc finger protein 770)
- ZNF816 (zinc finger protein 816)
